MGS751 Murine age12wk heart osmotic minipump angiotensin2 treated v sham E-TIGR-121
Mus musculus, Enrichr library SysMyo Muscle Gene Sets

Study: E-TIGR-121
Set type: genes differentially expressed in disease samples or models against controls
Resource: http://sys-myo.rhcloud.com/

Up-regulated or higher (172):
1110002E22Rik, 1700025G04Rik, 2310022B05Rik, Acta1, Actn2, Actn4, Adcy7, Aldh1a2, Ankrd1, Anxa2, Aopep, Aqp8, Arhgap35, Arpin, Axl, B4galt1, Bag2, Bgn, Bhlhe40, Casq1, Ccn2, Cd44, Cdc42ep1, Cdk4, Cdkn1a,
Cdr2, Cers2, Cilp, Ckap4, Clec4n, Clic5, Col15a1, Col4a1, Col4a2, Col5a2, Col6a3, Col8a1, Coro1a, Cox19, Coxfa4, Crlf1, Csf2rb2, Cspg4, Ctla2a, Cyb561, Dok7, Dpysl3, Efhd2, Egr2, Eif5a,
Emp1, Enah, Ephx1, Faap24, Fads3, Fbn1, Fermt3, Fhl1, Fibin, Flna, Flnc, Fstl1, Fstl3, Gas2l3, Gask1b, Gpihbp1, Gpr153, Gpx1, Gramd1a, H2-DMb1, Hbegf, Hic1, Hs6st1, Hsp25-ps1, Hspa1l,
Hspb6, Hspb7, Hyal2, Ier5, Ilk, Ipo4, Itga7, Jpt1, Kcne1, Lbh, Lmcd1, Ltbp2, Lum, Mafk, Mcam, Meox1, Mettl1, Mfap5, Mrs2, Msrb1, Mt2, Mybpc2, Myh7, Myo1c, Nab2,
Niban2, Nifk, Ninj1, Notch4, Nppb, Nrap, Nuak1, Nudt18, Otulin, P3h1, Pdlim1, Pdlim7, Pea15a, Pfkp, Plat, Plekhg2, Plekho1, Polr1e, Polr1h, Popdc2, Postn, Ppp1ca, Psmd8, Rab35, Rasl11b,
Rbck1, Rcan1, Rhbdf1, Rpl12, Rras, Rras2, Rrp12, Sars1, Serpina3n, Serpine1, Shb, Slc16a6, Slc25a23, Slc2a1, Slc38a2, Smarcd3, Snapc2, Snta1, Sox18, Sphk1, Spsb4, Stip1, Strn4, Syk, Synpo,
Synpo2l, Syt12, Tagln2, Thbs1, Thbs4, Timp1, Tln1, Tmbim1, Tmem184b, Tnc, Tnfrsf12a, Tpm4, Trim28, Tspan9, Tubb2a, Tubb5, Tubb6, Uck2, Upp1, Vcan, Ywhaz, Zyx
